# swine influenza DOID-0050211 human GSE48466 sample 498

Organism: Homo sapiens
Source: Enrichr library Disease Perturbations from GEO
Set type: genes differentially expressed in disease samples or models against controls
Resource: http://www.ncbi.nlm.nih.gov/geo/

Up-regulated or higher (285):
ACE2, ACSL1, ADAR, ADD3, AGR2, AHR, AMOTL2, APOBEC3A, APOL1, APOL6, APP, ARRDC3, ATF4, ATP1B1, B2M, BAZ1A, BIRC3, BPIFA1, BST2, BTC, BTN3A2, C10orf71, C21orf91, C3, C6orf62,
CARD16, CASP1, CASP7, CCL20, CCN2, CD164, CD38, CD47, CD55, CD74, CEACAM5, CEACAM6, CEBPB, CFB, CFHR1, CFHR2, CHMP5, CMPK2, CMTR1, CNP, COXFA4L3, CTSC, CTSS, CX3CL1, CXCL1,
CXCL10, CXCL11, CXCL17, CXCL8, CYP4B1, DDIT3, DDX60, DDX60L, DHRS9, DHX58, DNAJA1, DTX3L, DUOX2, DYNLT1, EFR3A, EIF2AK2, ELF3, EPAS1, EPSTI1, EREG, F3, FBXO6, FMR1, FTH1P5, FXYD3,
FYTTD1, GABRP, GADD45A, GBP1, GBP3, GCH1, GLRX, GMPR, GRN, GSTO1, H1-0, H2AC19, H2AC6, H2BC12, H2BC21, H2BC5, H3-3B, HCAR3, HCP5, HERC5, HERC6, HLA-A, HLA-B, HLA-C, HLA-DPA1,
HLA-DQA1, HLA-DRA, HLA-DRB1, HLA-DRB5, HLA-E, HLA-F, HLA-G, HLA-J, HSPA5, ID1, ID2, IDO1, IER5, IFI16, IFI27, IFI30, IFI35, IFI44, IFI44L, IFI6, IFIH1, IFIT1, IFIT2, IFIT3, IFIT5,
IFITM1, IFITM2, IFITM3, IGFBP3, IGFBP7, IMPA1, IRF1, IRF2, IRF7, IRF9, ISG15, ISG20, ITM2B, JUNB, KLF4, KLF5, KRT23, LAMP3, LAP3, LAPTM4A, LCN2, LGALS3BP, LGMN, LMO2, LOC100505584,
LOC100506582, LRP11, LY6E, LYN, LYSMD2, MAFF, MAL2, MDK, MSMB, MT-ND2, MT1E, MT1F, MT1G, MT1H, MT1HL1, MT1X, MT2A, MUC1, MUC13, MUC15, MX1, MX2, MYD88, MYL12A, MYL12B,
NAMPT, NCOA7, NEK7, NFKBIA, NMI, NT5C3A, NUPR1, OAS1, OAS2, OAS3, OASL, OPTN, PARP12, PARP14, PARP9, PHF11, PIGR, PKD1P1, PLAAT2, PLAAT4, PLAC8, PLSCR1, PMAIP1, PNPT1, PPA1,
PPM1K, PPP1CB, PRR15, PSCA, PSMA4, PSMA6, PSMB10, PSMB8, PSMB9, PSME1, PSME2, RABGAP1L, RARRES1, RIGI, RND3, RNF114, RNF149, RSAD2, RTP4, S100P, SAA2, SAA4, SAMD9, SAMD9L, SAMHD1,
SAT1, SCARB2, SCGB1A1, SECTM1, SELENOF, SGK1, SHFL, SHISA5, SLC18B1, SLC34A2, SLC38A2, SLC6A14, SLFN5, SLPI, SNX6, SP100, SP110, SPATS2L, ST6GALNAC1, STARD4, STAT1, STAT2, STOM, TAP1, TAP2,
TDRD7, TENT5A, TLR2, TLR3, TMED7, TMEM123, TMEM140, TMEM50A, TMSB10, TMSB4X, TMX1, TNFAIP8, TNFSF10, TNFSF13B, TOR1B, TREX1, TRIM14, TRIM22, TRIM25, TRIM5, TRIM69, TSPAN13, TXNIP, UBB, UBC,
UBD, UBE2L6, USP18, WARS1, WDFY1, XAF1, XBP1, XRN1, ZNF217, ZNFX1

Down-regulated or lower (315):
UQCRFS1, COX4I1, UCP2, NME1-NME2, TMEM14B, S100A9, CIMIP2B, PHB2, RPL23A, ALDH1A1, SNRPD2, RPL35, RPS4Y1, FGFBP1, QARS, EIF3E, PI3, TMA7, CFAP95, COX8A, CHP1, KRT5, CIMAP3, RPS5, POLR2L,
CCT7, SPCS1, RACK1, EBPL, PPP1R14C, TSPAN6, NDUFS5, GON7, NDUFS6, EIF3H, MZT2A, RPL8, RPS9, EIF3D, DBI, RPS15A, NACA, CFAP300, ATP5MK, RPL4, CMTM4, PRDX1, PAPSS1, ROMO1, RPL5,
PSMB6, RAN, ATP5ME, RPSA, EIF2A, MYO5C, RPL21, KRT15, RPS14P3, LGALS7B, RPL13A, ALDH9A1, ERMP1, NPC2, RPS16, COX7C, NAP1L1, TTC3, IARS1, CALM1, DSP, CAT, RPS13, POLR2I, VDAC2,
MIF, RPL12, COXFA4, KRT6B, IMPDH2, COX6C, H2AZ2, RPL30, RPL3, MRPL33, GNPAT, CHMP2A, AKAP14, PSENEN, SET, HEBP2, FTL, TRMT112, CHST9, LOC100506777, ATP5MJ, RPL18AP3, RPS25, DYNLRB2, DAPL1,
HACD3, CHCHD2, ECH1, RPS3, PIERCE1, RPS4X, SERPINB4, DYNLL1, JTB, ZNG1A, RPL11, ALCAM, MRPS24, GSTP1, ENO1, TPD52L1, KRT14, ATP5F1B, AQP3, IARS2, HSP90AA1, ZMAT3, RSPH9, CIB1, RPL18,
UQCRQ, SFN, RPS21, MT-CO1, RSPH1, SLC25A3, HSP90AB1, CDC20B, DYNLT2B, PRDX5, TALDO1, RPS17, HSPH1, KRT10, RPL32, IFI27L2, EIF4B, HNRNPA3, RPS23, NDUFB9, LDHB, S100A8, RPL22L1, CRNDE, ABLIM1,
UBA52, RPL36A, RNASEK, RPL22, UFC1, TCN1, WDR54, MRPL3, HADHB, FAU, ATP5MG, NDUFS2, HOATZ, TOP2B, AKR7A2, NACA4P, PARK7, AGL, S100A14, H4C3, RPS7, SRI, ARPC1B, HNRNPA1L2, CETN2,
RPL6, GJB2, PPIA, POLR2J, SEC11A, VAMP8, CIMIP1, CCT2, SERINC5, OAZ1, H3P6, RPL27, DSTN, MORN5, EIF3K, NDUFAB1, NDUFA13, CPNE3, BTF3, FAM229B, KRT13, SPRR1B, MRFAP1, CCNO, HSPA8,
KRT18, RPS8, CAPSL, ANXA2, CCT3, LAMTOR5, POLR2B, UQCRH, TUBA1C, ANXA2P2, SLC25A5, ITGAE, LAPTM4B, SPMIP6, GABARAP, YBX1, RPS6, EEF1G, BEX3, RPS29, PABPC4, TUBB6, AKR1B10, RPS3A, PABPC1,
SPA17, UBL5, COX7A2, RPS20, RPL7A, LTA4H, NPM1, SLC25A6, SF3B5, TKT, RPL13, RPL19, TUBA1B, RPL7, PFDN5, COMMD6, H2AZ1, FABP5, RPL17, SPRR1A, YWHAQ, TSTD1, TOMM7, RPL29, BCAP31,
PABPC3, RPL24, COX6B1, NSA2, TAX1BP3, EIF3CL, RPL23, RPL26, RPL14, GPX1, EEF2, EIF3L, SPAG6, SERPINB3, PNMA1, RPS2, RAB13, C19orf33, RTRAF, APEX1, S100A10, HNRNPA1P10, HINT1, RPL34, GLTP,
MAGED1, CCDC74B, S100A16, RPL15, EIF3I, EIF3F, CYFIP1, HMGB1, KRT6A, RPL10A, ANXA1, LOC158960, ATP5PB, RPL9, PSMB4, OAT, TOMM20, S100A2, CXCL14, RPLP0P6, KRT6C, GPX4, AMZ2, ANXA8, GAPDH,
ALDH3A1, NAA38, ARPC1A, TOMM6, ATP5F1A, HSPB1, ATP5MC2, OST4, GJA1, NARS1, ROPN1L, NDUFA1, EEF1B2, SOD1, GET1

Study: GSE48466
